CPC006 MCF7 6H-BRD-K92301463-10.0
Homo sapiens, Enrichr library LINCS L1000 Chem Pert

Set type: genes differentially expressed after treatment with a drug or compound
Resource: https://clue.io/

Up-regulated or higher (52):
ABCA5, ABCA6, AKR1B1, AMACR, ANKRA2, ARL6IP1, ATAD2, ATP11A, ATP2B3, ATP6V1E1, BCLAF1, BHLHE40, BMP7, CARMIL1, CCR9, CDC40, CFH, CHMP1B, CNPY2, DTL, DTNB, FAIM, FAM149B1, FAM153A, FOXC2,
GPR22, HNF4G, HNRNPAB, HOMER2, HSPH1, IGHM, JPT2, KAT7, KCNMA1, KHDRBS3, LAP3, LIMCH1, MELK, NALF1, PKP3, PRPF18, PRY, PTK2B, SH3BP5, SPACA9, SYNGR3, TNK2, UTP14A, ZC3H7B, ZNF329,
ZNF586, ZWINT

Down-regulated or lower (6):
BABAM2 IER3IP1 ZSCAN12 APIP COCH ASB1
